BRD-K09395335
Homo sapiens, Harmonizome dataset LINCS L1000 CMAP Chemical Perturbation Consensus Signatures

Set type: small molecule perturbation
Association: gene-small molecule associations by differential expression of gene following small molecule perturbation
Measurement: gene expression by L1000 assay

Increased expression (226):
MEF2A, LRRC42, PDIA5, PDCD4, TSC22D3, FER, KDM3A, MOAP1, CD55, B4GALT4, HSD17B7, SLC1A4, GADD45G, ATF3, RGS2, MYL7, STX7, CYP51A1, KCNK1, RAP1B, DDIT4, TSPAN3, NSUN3, HERPUD1, STX12,
RPL41, LDLR, IDH3A, OSBPL2, EAPP, RWDD2A, CHIC2, OSBPL9, TMEM59, MARCHF2, RPL9, SEC61A2, ZBTB25, BACH1, NRBF2, SST, ATF7IP2, WDR48, SLC7A6, PAWR, ATXN3, HOXB13, AP1S2, CDKN1C, HPSE,
SNAPC1, RNF13, LARGE1, OPTN, PLP1, NR4A3, AVPI1, RPS27A, SLC9D1, RPL23A, SLC7A8, SLC30A9, EIF1B, RPL27, RPS6KA3, PDGFB, CYTH3, HSPBAP1, PIGH, CTDSP2, LCMT1, CLDN15, MAFF, RPS27, DYRK3,
OSER1, SYNE2, UNC45A, TSLIG2, BCL2L11, MSMO1, OR7E14P, SNAP23, PRELID3A, DNAJC22, IDI1, LRRC8E, COQ10B, SLC35A3, KIAA0513, RHEBP1, STK38L, LGALSL, DUSP8, SH3GLB1, MXI1, SOX4, TMEM127, SC5D, ODC1,
QKI, ANKRD1, ABHD4, SMPD3, HBEGF, RABGGTB, RPS13, TNNI3, UBE2V1, INSIG2, SLC19A2, PRSS3, UBE2B, RNF103, ACOT9, SLA, F2RL1, HIVEP1, SFT2D2, RPL31, TMBIM1, ITCH, HECA, SNRK, ADPRM,
SIAH1, WIF1, SNX11, CEP135, BCL10, TESK2, ATP6V0A2, RPS18, KLF3, MNS1, HNRNPDL, ULBP2, GORASP2, DNTT, SLC8B1, RPLP1, PDK3, DSTN, ING1, DLL3, GNS, YIPF6, NMB, LEF1, CIDEC,
RAB9A, IFRD1, CYP27B1, TSG101, SCAND2P, LINS1, CSGALNACT2, ZNF189, CYP20A1, FKBP14, SPCS3, TM7SF2, TM2D3, CRYBG3, S1PR1, TRIP4, OSGIN1, LMCD1, MTRF1, COG5, IFT20, CREM, CRIPT, DAP3, IBSP,
SPSB1, SULT1A1, MYO5C, CDR2, RAB5A, PHKG2, ALOX12, IL1R2, BRAF, KRCC1, VPS26C, XBP1, ROPN1B, DNAJB9, WRN, OCRL, LPIN1, NT5C2, PSAP, TIAM1, NDEL1, RIMS3, SIK1, CHMP2B, MMD,
KLHL7, UTRN, CTTN, RPS14, CLCN3, C21orf91, MICB, ARL14, SMOX, AACS, HSPA13, SLC31A1, RMND5A, BPNT2, MARCHF3, ATP6V0B, HBP1, CYP46A1, CCSER2, RAB11FIP1, BTG1, KCNA4, JOSD1, TCP11L1, KLF6,
RPL30

Decreased expression (219):
MMP27, LATS1, CAMK1G, FGF4, GDF3, DDX41, SUPT16H, ASIC1, SH2D4A, LAG3, NPVF, SF3A3, DPPA4, GGA3, LINC00588, CBX5, CFAP68, XAF1, LOXL2, TRPM2, ZIC4, FGF14, ITGA8, TMEM39B, CYP2A6,
SLCO1B1, RBFOX2, CHST4, LASP1, LPAL2, MRAP, COL6A3, MMP7, PSG9, RCAN2, KAT2A, PIP, TRIM10, PCDH11X, RAD23A, USP10, POU4F2, IRAK3, CHD2, LMNB2, RBM8A, MYO1F, IGFBP6, CHD4, CYP1A2,
PTPRK, TAS2R3, MIS18BP1, H2AX, TRPC5, ITIH3, CCL21, RHOBTB3, UBTF, ZMYM4, NME3, CUL5, APOBR, TNIP3, SPTLC3, F2RL3, AGTR1, INCENP, ITGAL, KISS1, ZHX3, NMBR, FOXM1, COL1A2, PRR14L,
WDR18, CSN3, CCDC198, MRPS34, ARID1A, WSCD2, TFEB, DPM3, GGTLC1, HS3ST3A1, AGBL5, S100A9, FOXI1, GABRA4, DLG2, CCL16, SIPA1, COL4A3, CSNK2B, USP49, MED15, RIC3, CRABP2, TBL3, ALDH1L1,
PRR16, PSRC1, FAM66D, ZNF80, CCL19, DGCR8, GOT2, KCNH1, JCHAIN, POLR2E, EXT1, TMEM80, AP2M1, WNT3, OR7E24, GRM8, PSG5, PDE4A, NANOG, IFNA7, NOC2L, LARP4B, TBL1Y, GGT1, DDX47,
GRM7, F10, NRIP2, FADD, PPP4R1, KNL1, COL3A1, KCND1, ARIH2, FLNC, SPP2, FHOD1, ADAM19, AGPAT1, PSG6, ZNF750, DCHS2, TRMT112, CLCA2, LECT2, FCN2, LRRC14, SLC2A2, MAP3K20, PSME3,
SEC14L3, LRP6, TPI1, GSK3A, MED13, STUB1, ANP32A, HGS, EDC4, NTF3, CYP2B6, TBC1D29P, TRPV5, PGPEP1, BRINP1, IL3, LMNB1, DCC, UNC5C, PRCC, GTSE1, RHBDL1, TLN1, CD101, USP21,
MCRS1, GSE1, WIPF1, ACKR4, LSM14A, NOL10, COL1A1, KCND3, CLEC4E, SERPINF2, TBCD, CDIP1, ANP32E, ATG10, IFIT5, XYLT1, PFKM, THY1, SLITRK3, TRPC3, ACIN1, NYNRIN, MAGEF1, YJU2, GABRR1,
CCDC102B, COL7A1, EIF3B, ADGRA2, DNMT3A, RFX7, KIT, TNP2, KCNJ3, LRRC37A4P, APOBEC3A, DNASE1L3, RAG2, OR2C1, CDC7, LRP5L, ATP5ME, FFAR2, CCND1
